# CPC018 SKB 24H-bufalin-10.0

Organism: Homo sapiens
Source: Enrichr library LINCS L1000 Chem Pert
Set type: genes differentially expressed after treatment with a drug or compound
Resource: https://clue.io/

Up-regulated or higher (129):
- RAD50 (RAD50 double strand break repair protein)
- HUNK (hormonally up-regulated Neu-associated kinase)
- DNAJC24 (DnaJ heat shock protein family (Hsp40) member C24)
- HTR3A (5-hydroxytryptamine receptor 3A)
- MACF1 (microtubule actin crosslinking factor 1)
- FGA (fibrinogen alpha chain)
- LY75 (lymphocyte antigen 75)
- IPO13 (importin 13)
- LOXL3 (lysyl oxidase like 3)
- PKLR (pyruvate kinase L/R)
- ALDH3A1 (aldehyde dehydrogenase 3 family member A1)
- CALD1 (caldesmon 1)
- SLC22A1 (solute carrier family 22 member 1)
- FRZB (frizzled related protein)
- ALDH3A2 (aldehyde dehydrogenase 3 family member A2)
- HSPG2 (heparan sulfate proteoglycan 2)
- TRAM2 (translocation associated membrane protein 2)
- ADCY9 (adenylate cyclase 9)
- SOX11 (SRY-box transcription factor 11)
- KERA (keratocan)
- PLXNA1 (plexin A1)
- DBI (diazepam binding inhibitor, acyl-CoA binding protein)
- MBNL1 (muscleblind like splicing regulator 1)
- CDC14B (cell division cycle 14B)
- CISD1 (CDGSH iron sulfur domain 1)
- ARHGDIA (Rho GDP dissociation inhibitor alpha)
- PPIL2 (peptidylprolyl isomerase like 2)
- CYP2R1 (cytochrome P450 family 2 subfamily R member 1)
- PTK2B (protein tyrosine kinase 2 beta)
- ARHGAP28 (Rho GTPase activating protein 28)
- ITGB6 (integrin subunit beta 6)
- WSB2 (WD repeat and SOCS box containing 2)
- APMAP (adipocyte plasma membrane associated protein)
- BAHCC1 (BAH domain and coiled-coil containing 1)
- FOXN1 (forkhead box N1)
- KIF18B (kinesin family member 18B)
- SLC30A10 (solute carrier family 30 member 10)
- DNAAF2 (dynein axonemal assembly factor 2)
- ITGA2B (integrin subunit alpha 2b)
- TNPO2 (transportin 2)
- GPR22 (G protein-coupled receptor 22)
- CEP104 (centrosomal protein 104)
- FGFR2 (fibroblast growth factor receptor 2)
- SLC4A5 (solute carrier family 4 member 5)
- ASIC2 (acid sensing ion channel subunit 2)
- RPA1 (replication protein A1)
- PDLIM4 (PDZ and LIM domain 4)
- ATP5F1D (ATP synthase F1 subunit delta)
- HOMER2 (homer scaffold protein 2)
- LMCD1 (LIM and cysteine rich domains 1)
- SLC3A2 (solute carrier family 3 member 2)
- BRD3OS (BRD3 opposite strand)
- ATP6V0A2 (ATPase H+ transporting V0 subunit a2)
- DYSF (dysferlin)
- SSTR3 (somatostatin receptor 3)
- NOS3 (nitric oxide synthase 3)
- LHCGR (luteinizing hormone/choriogonadotropin receptor)
- NPFF (neuropeptide FF-amide peptide precursor)
- HEMK1 (HemK methyltransferase 1, mitochondrial release factors N(5)-glutamine)
- XPO7 (exportin 7)
- ZNF10 (zinc finger protein 10)
- NPAS2 (neuronal PAS domain protein 2)
- ATP2A3 (ATPase sarcoplasmic/endoplasmic reticulum Ca2+ transporting 3)
- GABRR2 (gamma-aminobutyric acid type A receptor subunit rho2)
- FN1 (fibronectin 1)
- EDA2R (ectodysplasin A2 receptor)
- CACNA1D (calcium voltage-gated channel subunit alpha1 D)
- NUDT21 (nudix hydrolase 21)
- WNT7A (Wnt family member 7A)
- TNFSF11 (TNF superfamily member 11)
- ATP2B2 (ATPase plasma membrane Ca2+ transporting 2)
- RNASEH2A (ribonuclease H2 subunit A)
- GPR107 (G protein-coupled receptor 107)
- CCNC (cyclin C)
- LDLRAD4 (low density lipoprotein receptor class A domain containing 4)
- TJP1 (tight junction protein 1)
- DICER1 (dicer 1, ribonuclease III)
- FSCN1 (fascin actin-bundling protein 1)
- NPEPL1 (aminopeptidase like 1)
- ELAVL1 (ELAV like RNA binding protein 1)
- SLC29A1 (solute carrier family 29 member 1 (Augustine blood group))
- RGS10 (regulator of G protein signaling 10)
- RER1 (retention in endoplasmic reticulum sorting receptor 1)
- ELF5 (E74 like ETS transcription factor 5)
- TAF1A (TATA-box binding protein associated factor, RNA polymerase I subunit A)
- BBX (BBX high mobility group box domain containing)
- MNAT1 (MNAT1 component of CDK activating kinase)
- KCNS3 (potassium voltage-gated channel modifier subfamily S member 3)
- CHMP6 (charged multivesicular body protein 6)
- CLCNKB (chloride voltage-gated channel Kb)
- CDK4 (cyclin dependent kinase 4)
- STK38 (serine/threonine kinase 38)
- MATR3 (matrin 3)
- P4HA2 (prolyl 4-hydroxylase subunit alpha 2)
- CACNA1G (calcium voltage-gated channel subunit alpha1 G)
- LIF (LIF interleukin 6 family cytokine)
- CCND2 (cyclin D2)
- DAG1 (dystroglycan 1)
- SUV39H1 (SUV39H1 histone lysine methyltransferase)
- PLSCR2 (phospholipid scramblase 2)
- RGS5 (regulator of G protein signaling 5)
- OR10H2 (olfactory receptor family 10 subfamily H member 2)
- IREB2 (iron responsive element binding protein 2)
- TMEM161A (transmembrane protein 161A)
- ITGB5 (integrin subunit beta 5)
- SERPINA6 (serpin family A member 6)
- KLRC3 (killer cell lectin like receptor C3)
- RPL18 (ribosomal protein L18)
- NR0B1 (nuclear receptor subfamily 0 group B member 1)
- RFPL2 (ret finger protein like 2)
- RFX1 (regulatory factor X1)
- CUL4A (cullin 4A)
- TCP10L3 (t-complex 10 like 3 (pseudogene))
- ZNF586 (zinc finger protein 586)
- RPL31 (ribosomal protein L31)
- P4HTM (prolyl 4-hydroxylase, transmembrane)
- MSX1 (msh homeobox 1)
- LARP7 (La ribonucleoprotein 7, transcriptional regulator)
- AMPH (amphiphysin)
- ASPA (aspartoacylase)
- DIPK2B (divergent protein kinase domain 2B)
- TAF6 (TATA-box binding protein associated factor 6)
- PLXDC1 (plexin domain containing 1)
- FKBP1A (FKBP prolyl isomerase 1A)
- TCF12 (transcription factor 12)
- COX7C (cytochrome c oxidase subunit 7C)
- AQP1 (aquaporin 1 (Colton blood group))
- CTRB2 (chymotrypsinogen B2)
- CPNE6 (copine 6)

Down-regulated or lower (115):
EPHB1, ATXN7L1, COL14A1, GNAI2, ACO2, CAMKK2, TSC22D3, ING1, ANGEL2, CETN3, PACSIN3, TCERG1, CYP1A1, C6, DNAH2, CNR1, EMP1, BID, TARBP1, CHRNG, CADM4, DCC, FXR1, PLS1, CCL18,
BCLAF1, CEP97, CCDC144A, BRD4, ALAS1, CTNNA1, AKR1C1, ESR1, PMM2, NOP14-AS1, PLSCR1, CPNE6, FBXO9, APRT, AKAP1, CSPG4, MUC1, IGFBP1, HHLA1, CSNK2A1, FAM163A, FIS1, COCH, DCAF7, CD4,
GUK1, CDV3, GTF2IRD1, SUGCT, ADAMTS2, BLCAP, CA4, CORO1A, NUP133, COG2, KIT, QTMAN, CD209, DUSP22, IFT122, CHIC2, CREB1, ARL3, FBXL6, GRN, DDR1, AKAP10, ABHD6, ALDH4A1, MVB12B,
STXBP2, CLASP2, FBXO11, CCDC25, DENR, CNGB1, CTSS, DNASE1L3, HLA-DQB2, CRYGC, EVA1B, GPC1, DYNC2LI1, FH, FGFR2, PLK1, EMC9, ARNT2, CD27, CYLD, SDHB, HSD17B11, FADS2, ANK2, ALDH1L1,
SRC, NUP62, ACTN4, ADM, CTAGE11P, DNAJC22, CFD, ITGB4, EML3, CD55, RRP8, ADO, SHB, ARHGAP25, COPB2
